Set: PRLHR knockdown 96h HA1E
Species: Homo sapiens
Database: Enrichr library L1000 Kinase and GPCR Perturbations
Set type: genes differentially expressed after knockdown, knockout, mutation or overexpression of the named gene
Resource: https://clue.io/

Up-regulated or higher (300):
DDX31, RAD21L1, TRIL, C2CD3, GPATCH2, OPRD1, RANBP1, F10, RPE65, ZNF391, GTPBP1, FLJ20712, CPLANE1, RAB17, PPIAL4A, OBP2A, RNF38, WDR62, SLC7A4, IL25, GPX5, ELAVL2, INTS3, FAM153A, IL1A,
LRRN2, PRAMEF12, CFAP46, POLDIP3, PSG11, NPY4R, THRB, KRT19P2, A4GNT, SUPT7L, GFRA4, GFM1, POU4F3, CEBPB, TUBA1B, SSX7, MZF1, CADM3, CRELD1, PTEN, HES2, XCR1, PDE1C, TMPRSS6, INSL6,
FOXH1, SLC1A2, PPBPP2, PROP1, SLC7A2, POLG, FADS3, OR12D3, C1orf35, OSBP, CEACAM3, ACO2, OR3A2, LUZP1, GRIN2C, OR11A1, EXOSC5, STAR, LTA, KIR2DL2, DRD2, SIGLEC8, POM121, CAPN10, ATP5PB,
OR1D2, APOA1, TNR, CRYAA, USP5, RRP12, PTPN1, MAP3K20, CLDN14, APOL5, NAA38, DENND6B, SELE, COL4A4, MYH13, LOC100130741, RBM17, PDE7B, PRCP, ARHGEF15, PSG7, LINC00652, SNX27, ROCK1, ACVR1B,
YTHDC2, POU4F2, LAGE3, SRSF8, WDR11, INVS, TF, BARX2, MC2R, CNOT4, MIA2, NUP155, MAS1, TRMU, TRAF3IP2, SLC25A30, SPINT3, RIMS2, PLEK, DKFZP434C153, FAM204A, DDO, NIPBL, NCAPH2, TMEM74B,
CETN1, PCDHGA9, BTNL3, CNOT8, ETNPPL, CYBC1, ZNF205-AS1, ZNF41, IL22, TTTY2, CCNE2, SLC49A3, ASIP, ME3, PLIN1, KIF3B, LOC441204, RAD50, KNL1, OR10H3, CRYBG2, TM2D1, KCNK13, TP53I11, ASH1L,
TNFSF10, RXFP3, CDC40, METTL4, VPS13A, SYCE1L, ATP2B3, OR7E19P, KCNA10, CBX8, NOX3, TRPV5, ESR2, CD247, PAX4, SPO11, SRCAP, NSUN7, FANCI, MORC2, APBA3, PCDHA2, MTUS2, CEP192, ANKRD6,
ACR, WRN, TRMT13, MYL1, POLR1HASP, MAGEF1, PAXIP1, DENND3, CAMTA2, DND1, CCKAR, ST3GAL2, PTCD3, KIF25, RAD54B, TIAM2, LHX3, CEP135, AANAT, SERPINF2, THAP9, LEP, SCN10A, KIR2DL1, CLEC4E,
GPLD1, REM1, EDN2, FGF16, LOC100131510, ARB2A, CRHR2, LMAN2, TMEM143, FDXR, CACNA2D1, NDOR1, IL13RA1, PTPN6, HHLA1, SH2B3, TRIM26, RPGRIP1, CASP1, AIDA, NDUFAF5, TAS2R1, TLL1, SLC6A1, OR1F2P,
KATNIP, AGBL3, CCDC87, MC5R, EFR3A, IKBKB, ASIC2, IRS4, AVPR1A, MYO15A, NBR2, FBXO4, CHRNB4, MGC2889, KIR2DS4, LRRC23, SPAG11A, FSTL4, CEP112, DDA1, PLA2G2E, CANX, GEMIN7, SARDH, MAPK4,
ASCL3, PHYHIP, GLUD2, ARHGAP32, FOXJ1, RARS2, DCHS2, FERRY3, RTF1, CACNA1G, MYH4, ZNF778, KRTAP2-4, LINC00328, RPS6, NXPH3, FCGR1A, ALG13, ALDH1L1, KIR2DL4, MRPL4, SLC2A11, NR4A1, GOLGA5, NCR1,
MBNL2, PRY, LCOR, EMX1, ZFC3H1, ARHGAP6, MRPL41, HROB, SAYSD1, GNG10, KCNA6, CHRNA2, SYT13, MOS, MXRA5, HCG4, GUCY2F, ROCK2, OR5I1, H3-4, TCF20, TLR3, CASR, NME1, PMFBP1

Down-regulated or lower (300):
MAPRE3, NPY2R, CHST10, MAPK3, TLX1, SLC12A8, RPN1, ADAMTSL3, RPL30, SLC36A1, MAGED1, RPS27A, CDC25A, DYRK1B, EFS, DDX49, WIPI2, RHBG, RHBDD3, GPBP1L1, LIMK1, LOC646934, RBM15B, SELPLG, ZNF484,
FXN, CRYBB3, ENOPH1, RGS14, NUDT7, RPL23AP53, CHST8, RFX2, APPBP2, CRYGC, EXTL3, LHX5, CDKN2A, PKD1P1, APBA1, KIDINS220, TCF25, PINK1, ACAP1, ZNF528, TEDAR, PCDHA5, VASH2, SEMA4G, LINC00312,
POLR2L, IL21R, LMO7, ARC, CEP76, CRCP, CD52, HMGB1, ZMAT4, HIVEP1, RBM10, RAPGEFL1, HTR1F, KRR1, KRT3, CASKIN2, NDUFB7, DVL3, SLC61A1, HRAS, UBE2L3, PPT2, ATP5F1D, PPARD, GAB1,
FSTL1, SP140L, SLC5A4, EMILIN1, COMMD9, GPR176, UBE2I, PIM2, BAIAP2, EEF1G, DCTN5, TMEM222, MPC2, PCNP, STATH, SSB, GGTLC2, ACTR1B, LSS, CDH16, ERGIC3, AAK1, PPARG, LMAN1, SLC67A2,
ARHGAP1, IST1, UBE4A, OLAH, EDC4, KAZN, NRF1, NPFFR1, CDR2L, AP4E1, DLGAP4, STK25, C12orf43, ASNSD1, PRB3, RPL12, LYST, STAG3L1, HSD17B3, UBE3B, DGUOK, IL36RN, LIN7C, METTL18, RFTN1,
MTCH2, TRAV8-3, H2AC4, RBMS2, DNM2, PCDHA10, NKTR, KRT9, VPS4A, POU5F1B, CTSW, PGAM2, DYRK1A, NT5M, EXD3, TRAPPC4, TUBB2A, RNPEPL1, RAB27A, RBBP9, RPL13A, DOLPP1, RBM15, ALKBH4, APBB1IP,
RASSF8, SLC9A7, SH2D4A, ANKMY1, SMG5, CAPZB, HYDIN, TAPBP, PPP1R2C, ZNF142, DDX17, RPS13, PANK4, MED16, SQSTM1, PHACTR4, CHRNE, DNM1, CDK13, ST3GAL4, ATF7, RECQL5, ZFR2, GNL3LP1, RNF2,
MADD, H1-1, TRAFD1, ATP6V0D1, FSCN3, AP4S1, MED27, CELSR3, ORC2, MROH7, SLC25A38, NEURL1, IGHG1, BHLHE41, PCYT1A, C11orf58, HERC3, CCNT1, MAP1A, CTNNBL1, SETD2, DAD1, HDGF, MED31, HAND2-AS1,
AGAP2, RPL32, MMP15, PRKACG, DVL1, ARFIP2, COL14A1, TAOK1, MACIR, SUPT6H, SMIM7, IFNB1, SLC43A1, KCNAB3, DHDDS, CMTR1, ADAM20, ACHE, PPP2R1A, CARF, MTCL2, METTL16, B4GALNT1, TOP1, CTNNA3,
CDC20, PSMD11, CPLX2, PHLDA2, MYO1B, SLC33A1, CORO7, EGR4, TARBP2, DHCR24, DOK4, NRIP2, OPRL1, YJU2, NSD1, NUBPL, SYDE1, KCNN1, GSK3B, THTPA, HABP4, EMID1, NXT2, SOS2, DCAF8,
PDE10A, PDE3A, GSTT4, RPL23A, CAND2, NUP88, SH3BP4, RPL27, ATG16L1, CLN6, GDAP1L1, FUT2, TUBB3, PCDHB13, TMEM238L, MNT, ABCB8, P2RY10, CKAP4, EPPIN, LFNG, SGCB, OR10C1, CAMKMT, ARHGEF26,
H3C7, NIN, PSD4, FBXL2, POLR2A, PIAS3, POLR3F, C6orf47, LINC00260, WWTR1, PMEPA1, TRGV5, PREB, FEZ2, SMC1A, EEF1AKMT2, CCDC134, IFNA6, CDYL, GCLM, RPS2, TNP1, CCNI, AASDHPPT, RDH8
